Set: Significant gwass field considering aids, PMC6754074 (Table1)
Species: Homo sapiens
Database: Enrichr library Table Mining of CRISPR Studies
Study: PMC6754074
Set type: hits from tables of published CRISPR screens

Genes (9):
- DYRK1A (dual specificity tyrosine phosphorylation regulated kinase 1A)
- PRMT6 (protein arginine methyltransferase 6)
- HCG22 (HLA complex group 22)
- VEGFC (vascular endothelial growth factor C)
- MCM8 (minichromosome maintenance 8 homologous recombination repair factor)
- PARD3B (par-3 family cell polarity regulator beta)
- WSB1 (WD repeat and SOCS box containing 1)
- BICRA (BRD4 interacting chromatin remodeling complex associated protein)
- AGR3 (anterior gradient 3, protein disulphide isomerase family member)
